Gene list: Sirna Circhipk2 Transfected Neural GSE133701 1
Species: Mus musculus
Database: Enrichr library RNAseq Automatic GEO Signatures Mouse
Study: GSE133701
Set type: genes differentially expressed between conditions of a GEO RNA-seq study

Up-regulated or higher (250):
Cdc42bpg, Faf2, Sv2c, Ppp1r15a, Dbx2, Iqgap1, Gadd45g, Rrp1b, Egr1, Dlg5, Lars2, Junb, Klf4, Adamts4, Pxdn, Adamts14, Tmbim1, Kcnq3, Lypla2, Nsun7, Jak3, Mtmr11, RP23-144N15.3, Stk36, Acap2,
Vwa5a, Rps16-ps3, Idua, Glipr2, Clcf1, Zfp444, Flnc, Sel1l3, Ass1, Rpl7a-ps12, Nrbp2, Lcn2, Lix1, Relb, Tmem198b, Lgals3, Bag3, Dusp4, Ociad2, Tead3, Pdgfa, Gse1, Atoh8, Met, Cetn4,
Rps3a3, Nr1d1, Ikzf2, Rps6-ps1, Tjap1, Pde3a, Gm14138, Foxk1, Ssc5d, Atf4, Gm15732, Hmga2, Cemip, Hdac5, Myo1e, Gm16409, Prrx1, Synj2, Adam15, Nfkbia, GM21962, Gpnmb, Slc3a2, Adamtsl4, Cav1,
Traf5, Fzd1, Plce1, Jade2, Fbxo32, Rnd3, Iqsec1, Abtb3, Gm5851, Ier5l, Amn1, Ubtd1, Cacng5, Arhgef17, Prokr2, Sfxn3, Ptp4a3, Pde1c, Hdac7, AC132444.6, Spry2, Mylk2, Pcp4l1, Parp3, Atf3,
Tchp, Osmr, GM21897, Fos, Ccn2, Srxn1, Flna, Adamts1, Gbp2, Prmt2ip, Ccl2, Rara, Trim47, Hivep2, Ahnak, Plekhg5, Trim9, Mcl1, Hivep3, Gm45234, Nfatc2, BC034090, Erbin, Stat3, Bcl3,
Gm17132, Zfp36l1, Dst, Tead1, Igdcc4, Rreb1, Crispld2, Plec, Slc66a3, Rap2b, Gm8730, Net1, Fosl2, Nfkbiz, Gm15335, Utrn, Tnfrsf12a, Trim46, Cebpd, Ggta1, Tgif1, Sbno2, C4b, Slc4a2, Rpl7a-ps10,
Gm12643, Ermard, Lratd1, Cd200r2, S100a10, Cd68, Socs3, Mef2c, Cpne7, Gm10985, Rgs17, Usp35, Ca11, Gm12124, Egr2, A2m, Kif17, Gm12461, Sf3b4, Rpl19-ps1, Cavin1, Rgs16, Serpina3n, Adgrg6, GM15662,
Fbrs, Smad3, Vps37b, Irs2, Bmal2, Csf1, Jcad, Ak5, Lmna, Mrps6, Klf6, Vim, Nr4a1, Rgs8, S1pr3, Carmil1, Gm42669, Ppl, Phlda3, Rnf182, Tgfb1i1, Itga7, Liph, Nfkb2, Pgk1,
Parp4, Inf2, Nek6, Ephb4, Gadd45b, RP23-281F13.1, Samd4, Slc39a14, Sorbs1, Mamdc2, Gbp7, Tmem38a, Cttnbp2nl, Fam229b, Nudt4, Gm13408, Pafah2, Rgs20, Foxj1, Nhs, Gm12912, Gm6136, Irs1, Syt4, Nfe2l2,
Nol3, Nav2, Marchf4, H1f2, Cd44, Layn, Arhgef4, Glis3, Ptprn, Cd109, Hcfc1r1, Steap4, Sqstm1, Cxcl1, Gm13194, Slc5a3, Sik3, Arl4c, Shisa3, Gm42785, Cxcl10, Cnppd1, Hmga1, Arl14ep, Timp1

Down-regulated or lower (250):
1700025G04Rik, 2810025M15Rik, Aacs, Acat1, Acly, Acss2, Adamts5, Adcy5, Adgrg1, Adgrl3, Adh1, Ahsg, Alb, Aldob, Ambp, Anln, Aplp1, Apoa1, Apoa2, Apoc1, Apoc3, Arpc1a, Arxes1, Arxes2, Asic1,
Aspm, Atp1a3, Aurka, Azgp1, B3gat2, Bcat1, Bdh1, Bhmt, Brinp2, Brinp3, Bub1b, Bzw2, C3, Cacng4, Camk1, Camk2a, Cbx3-ps6, Ccna2, Ccnb1, Ccnb2, Ccnf, Cdc25b, Cdca3, Cdkn2c, Cdkn2d,
Cenpe, Cenpf, Cenpn, Cep55, Ces1c, Ces3a, Ckap2l, Cntn6, Cyp2e1, Cyp3a11, Cyp4a14, Dab1, Dhcr24, Dhcr7, Dlgap3, Dll3, Dner, Dock10, Dpp6, Draxin, Dscam, Efs, Eif2b1, Elfn1, Elovl2,
Elovl6, Hlf, Epb41, Epb41l3, Erbb4, Eya1, F2, Fabp1, Fbp1, Fdft1, Fgb, Fkbp2, Fxyd6, G0s2, Galnt10, Gc, Gdap1l1, Glce, Gm13237, Gm2026, Gm2a, Gm7823, Gpr45, Gpsm2, Grik2,
Grin3a, Grm3, Gstt1, H2az1, Hes5, Hirip3, Hmgb2, Hmgcr, Hmmr, Hnrnpa1, Hp, Hpd, Hpx, Idh1, Idh2, Igfbp4, Ing1, Insig1, Itih4, Kcnd2, Kcnip1, Kcnip3, Kcnk1, Kif11, Kif20a,
Kif22, Kif2c, Kif4, Kng1, Knstrn, Kpna2, Lhfpl3, Limd1, Lmcd1, Lnx1, Lpcat1, Lrrn1, Lrrtm3, Lsm4, Mad2l2, Map7d2, Masp1, Mat1a, Mdh1, Metrn, Mfsd2a, Mki67, Mug1, Mup10, Mup11,
Mup14, Mup20, Mup3, Mup7, Myh10, Myt1, Ncald, Ncbp2as2, Nell2, Nkain1, Nlgn3, Nop10, Nrarp, Nsmce1, Nt5dc2, Ntn1, Nusap1, Opcml, Osbpl10, Oxct1, Parp1, Pbk, Pcdh10, Pcdh11x, Pcna,
Pdia6, Pimreg, Pmvk, Polg, Ppp1r14b, Ppp1r14c, Ppp1r16b, Prkcq, Psmc3, Ptprd, Ptpro, Pygm, Pzp2, Qpct, Rab26, Rab31, Racgap1, Rad51ap1, Rap1gap, Rasl10b, Rassf2, Rbmx, Rlbp1, Rph3a, Rps16,
Rtl8c, Sapcd2, Sc5d, Scd1, Sec11c, Septin5, Serinc5, Serpina1a, Serpina1b, Serpina1c, Serpina1d, Serpina1e, Serpina3k, Serpinc1, Sez6l, Sh3bp4, Slc1a1, Slc22a17, Slc24a3, Slitrk3, Smim45, Snca, Sncaip, Acat2, Sord,
St6galnac5, Stard4, Stmn3, Suclg2, Syn2, Syt7, Tacc3, Tafa4, Tagln3, Tdrd7, Tgfa, Tmem97, Tnk2, Top2a, Trappc1, Ttr, Tub, Txn1, Ube2t, Ugdh, Vcan, Vegfb, Vtn, Zfp462, Zswim5
